Gene list: GLRA2
Species: Homo sapiens
Database: Harmonizome dataset LINCS L1000 CMAP CRISPR Knockout Consensus Signatures
Description: glycine receptor, alpha 2. The glycine receptor consists of two subunits, alpha and beta, and acts as a pentamer. The protein encoded by this gene is an alpha subunit and can bind strychnine. Several transcript variants encoding different isoforms have been found for this gene.[provided by RefSeq, Jan 2010] (NCBI Entrez Gene Database, 2742)
Link: https://ncbi.nlm.nih.gov/gene/2742
Set type: gene perturbation
Association: gene-gene associations by differential expression of gene A following perturbation of gene B
Measurement: gene expression by L1000 assay

Increased expression (249):
DNAJA3 HSPB1 KRT7 TIMM17B GNAS GPX3 SPRED2 COPS7A LIMCH1 UBR4 TGFB1 VEGFA TNS3 AMIGO2 PLOD2 BCHE HOPX RHOB NAV2 AQP3 KRT18 LDOC1 DHRS2 LYN G6PD
LPAR2 MPPED2 ENC1 SKIC2 PLK2 LMO3 LGALS1 TIMM22 TES SFTPD P3H2 RRBP1 EMP3 BST2 STXBP2 PDE8B AKAP8 SFTPB RNF167 CNPY3 REEP1 NUCB1 PLCB3 NPY ZBTB38
PLIN2 AMH JUND SERPINB8 PFN1 NLGN1 HAMP COL9A2 S100A4 RXRA SRPRA TNIK IGFBP1 MEIS2 CXCL9 MEA1 DENND2B PRKCZ SFTPA2 KAZN PNMA2 MLPH DMPK BRD4 LAMC1
FOSB KLHDC3 KANK1 DLK1 DVL1 ACTC1 FBN2 POLR1D EPHX1 SPRY4 PDLIM7 PTP4A3 TGFB1I1 PTMS COL4A5 ZNF318 AGRN PTPA ACTN4 MYBPC2 EXT1 PGGHG TGM2 MGRN1 DLGAP4
APMAP FNDC3B TBL1X SH3BGRL CSK FRY TLN1 MLLT3 PCP4 NRGN VAMP2 MINK1 MAOA CROCCP2 PXDC1 HGSNAT ACADVL SCAMP4 ITGA3 SMAD7 POLR2L EML3 NXN REV3L SLC22A3
SLC35A2 GPRC5A CENPT AGR2 TSPAN12 DAPK1 PDPK1 GPX1 MTA1 ABCC10 CHIC2 DIO2 FCN3 PGC RND3 NIBAN1 SLCO1B3 EFNB2 RERE CDK11A NELFB APOC2 TNFSF10 MEST ATP13A2
NMU DENND5A LTBP2 ADRB2 APOC1 GANAB TGFBI RAD23A ABCA2 FTH1 GGTLC1 PLAAT1 CLSTN2 ANKRD10 C9 ABCC3 ENO3 RETREG3 MET MN1 SLC29A1 PHF8 MBL2 GCLC MT1E
SUCO TYMP MT1M SF3A2 GRINA BCAT2 IPCEF1 GGT1 RBFOX2 ALDH2 SERPIND1 DES ALDH4A1 MAZ FASN OTUD3 TYMS LRRC47 ZNF580 IFI6 AKAP10 SFN KCND3 ABHD17A MRPL2
COL4A6 PLAAT3 EHBP1L1 SLC4A2 WBP2 EPAS1 ALDH8A1 LECT2 LCAT SCRG1 LPCAT1 CALR EHD2 CMTR1 LSM4 SMURF2 CCL19 CX3CR1 ZNF148 HTRA1 TSPAN9 USP32P2 ITGAV ELAPOR1 PPP1R3C
U2AF2 PLOD1 ABCB6 FKBP8 GLS MLF2 NKX2-1 CLDN4 CLIC3 MACROD1 GALNT10 ESF1 RETREG2 MTCL1 UBP1 ARID1A GFAP CENPB CGA DMBT1 CAPRIN2 ARAF M6PR SFTPC

Decreased expression (250):
ADO, RGCC, EGR2, HLA-DRA, GREM1, SPINK1, FABP5, MMP12, ACTA2, DCN, MME, F2RL1, DAXX, RARRES1, CHAC1, TFF1, THBS2, HOXC6, TCN1, PLAU, CA2, GRB7, COL15A1, TUBB2A, TFF3,
HEPH, CEACAM5, SYT1, CCN2, ANXA1, MFAP5, CLCA4, EMP1, COL5A2, BHLHE41, ADD3, CALB1, DHRS9, ESRP1, FAR2, CXCL12, HLA-DRB1, MARCKS, MMP3, PI3, ACOT7, CD99, ADIRF, EIF5, CXCL8,
MAP2K6, FABP4, TRAM1, WDR7, CEACAM7, DEFB1, AKAP12, CSRP2, FDX1, TSPAN8, PTGER4, ALDH5A1, STEAP1, CFH, KLK10, MYO1B, HSP90AA1, HSPD1, COL3A1, FBN1, CHN1, TGFBR2, PPP3CA, SELENOP, MDFIC,
RPS6KA2, SPARC, SERPINB3, INHBA, S100A7, NDN, S100A10, HSPA4, MYO1D, IFI27, COL11A1, MUC2, COL10A1, PCOLCE, SPON1, CLDND1, CEP15, NCK1, PSAT1, HOXB7, ME2, EMC2, MEX3C, CXCL5, LRRC15,
COL14A1, ZFP36L2, PCDH9, CAST, CEL, TWSG1, CYFIP2, POSTN, TFDP1, PDCD4, MAN1A1, PDGFRL, FBXL12, TP53I3, CLIC5, SGPP1, CHGB, XPO7, GLUD2, HACD3, DPYSL3, ERAP2, SYNE3, AREG, EXOC5,
FA2H, LGALS4, B3GNT2, IL1R1, SLC16A1, MMP1, NRBF2, TMEM47, TSPAN3, GAS1, BEX4, GCNT3, SERPINB4, AZIN1, SFRP4, COMP, TRIM22, NTS, GUCA2A, KLF4, MAB21L2, ADH1B, UQCRC2, ECM2, IL1R2,
MAL, CRELD2, CLDN8, PTGER2, OLFML1, HSPA2, GSN, RCAN1, CALD1, PBK, HLA-DPA1, SPRR1A, HSD11B2, RBBP4, LUM, STMN2, GPM6B, MMP10, CCDC6, RIPK2, ZNF395, UBE2J1, KRT19, ALDH1A1, TADA2A,
PCCB, GPA33, POLR2K, MAFB, EPB41L3, SAV1, SULF1, PLCG2, DLAT, TM6SF1, SLC38A2, CD200, CMAS, EVI2A, CLCA1, SLC12A2, ALCAM, AGTR1, MACIR, ACAA2, COX7A1, ADM, ADAM28, SELENBP1, STOM,
LPAR1, GLT8D2, GMFB, PKP2, LMAN1, DMAC2L, DCTN4, CDH1, CSTF2T, ENPP2, RAB1A, INHBB, NT5E, NFYB, GNAI1, EMCN, CLEC2B, FKBP5, CYTIP, IMPA1, TMPRSS4, SLC26A3, BTG3, GCH1, KLK7,
CXADR, AEBP1, CLDN7, CPE, ELL2, LY96, ANK2, HSBP1, CLTB, ATP10B, ADPRM, BICC1, ANKS1B, COMMD10, DIP2C, ARL4A, LEFTY1, C14orf132, TFDP2, LAMA3, CALML4, TOB1, COL6A3, KLK8, FMO1
